BRD-K52989797_Clomipramine hydrochloride_VCAP_24.0_h_10.0_um
Homo sapiens, Harmonizome dataset LINCS L1000 CMAP Signatures of Differentially Expressed Genes for Small Molecules

Set type: small molecule perturbation
Association: gene-small molecule associations by differential expression of gene following small molecule perturbation
Measurement: gene expression by L1000 assay

Increased expression (72):
1060P11.3, ACKR1, ACLY, ACSL3, AGR2, AHNAK, AKR1C1, AKR1C2, ALDH1A1, ALDOA, APOD, CCL18, CD36, CES1, CFD, CHN2, COBL, CST3, CXCL5, CXCL8, CYP51A1, DACT1, DHCR24, DHCR7, DMBT1,
DRC9, EBP, F13A1, F5, FABP4, FABP5, FABP7, FKBP11, FOSB, FUCA1, GRAMD1B, HMGCR, HMGCS1, HP, IDI1, IGFBP4, IL6, INPP4B, INSIG1, KLF4, KRT23, LDLR, LEPR, MLF1, MSMO1,
MYB, NRN1, PDE4DIP, PIP, PROM1, RARRES1, RRP12, SCD, SELENOP, SELL, SERPINA3, SERPINF1, SLC1A3, SLC27A2, TCN1, TF, TGM2, TM4SF1, TNC, UAP1, ZIC1, ZNF589

Decreased expression (42):
ADD3 ADM ANXA10 APBB2 AURKB BMP2 BTG3 C6orf62 CA2 CD24 CDKN1B CLEC2B COL3A1 CORO1A EIF5A FOLR1 GBP1 GEM GJA1 GPNMB GRB7 H1-2 ID1 ID3 IGHM
IGKC IGL NDC80 NID1 PBX3 RCAN2 RFTN1 RGS4 RGS5 RRM2 SAMSN1 SPARC STUB1 SULF1 TOX TSPAN12 ZNF395
